Organism: Homo sapiens
Source: Enrichr library LINCS L1000 Chem Pert
Set type: genes differentially expressed after treatment with a drug or compound
Resource: https://clue.io/

Up-regulated or higher (85):
CDC14A, MIF, DRD2, DAPK1, RSU1, TEX41, PROM1, CDHR1, CEP97, C11ORF48, TRIM13, NR0B2, ADH5, DCAF10, APOOL, ADCY2, MPC2, EIF3M, GORASP2, ANP32A, DNMT1, CLCA2, RITA1, BCL7C, DBH,
CCND2, ASRGL1, OGG1, MVB12B, BCL10, EI24, CPD, CASKIN2, PTK2B, HBS1L, MELK, IGHM, AASS, CCL25, NOX1, ZNF586, GBP2, CBLL1, LILRA5, CDC14B, CA14, HNRNPA3, WASHC3, NRL, COX16,
TJAP1, TG, PI3, GYS1, EPS8, ERLIN1, CAP2, GPD2, NR0B1, BAX, CEP170, PTPN21, PMP22, CORO1A, CRCP, HSPH1, MAPK13, DTL, ITGA2, TLCD3A, CEP76, ABR, GRID2, LAP3, CCL18,
CDH3, ATXN3, ADAM20, SLC27A3, BRWD1, C2CD5, C11orf71, HFE, DICER1, CYP2W1

Down-regulated or lower (64):
ABHD2, ADAM3A, ANO10, APOC4, ARHGAP19, ASGR2, ATXN7L1, BLNK, BNIP3, BPHL, BRCA2, CA4, CADM3, CALML4, CD27, CD320, CD59, CDK10, CDK7, CEP135, CEP164, CHMP6, CLSTN1, CNN3, COBLL1,
CPOX, CTAG2, CYP3A43, DDX6, DEPDC5, DKK3, DOC2B, DPP6, ECEL1, ESR1, EXTL3, FHL2, FOXA2, GABRE, GAPDH, GAR1, GDI2, GH1, GNG12, GOLGA2, GZMK, HDAC6, HEATR1, HEMK1, HESX1,
HS3ST1, ICOS, IGSF3, IL1R1, KXD1, LPGAT1, NCK2, NPC1, NQO2, PTPRK, SESN1, SMNDC1, ZNF274, ZNF451

Gene set: CPC006 WSUDLCL2 6H-curcubitacin i-10.0
